Liver RNA M47 Module (Bisque4) PMID26900923
Homo sapiens, Enrichr library HDSigDB Human 2021

Study: PMID:26900923
Set type: gene signatures collected for Huntington's disease research
Resource: https://www.hdinhd.org/

Genes (37):
TPT1 PTMA MRPS30 NDUFS6 POLR2K UCHL3 MRPS10 RPS12 NACA SEC61G PSENEN MRPL47 RPL38 RPS21 RPL32 RPS20 GMFG PSME1 ATP5PF LAMP3 LSM5 UBA52 RPS28 TPT1P8 B2M
EIF2S3 TXNDC17 RPS27A RPA3 EIF2S3B BTF3L4 RPS27L FAU RWDD1 EIF3H ATP5MK COX7C
